Gene list: Indomethacin
Species: Homo sapiens
Database: Harmonizome dataset DeepCoverMOA Drug Mechanisms of Action
Link: https://pubchem.ncbi.nlm.nih.gov/compound/3715
Set type: drug perturbation
Association: gene-small molecule associations by differential expression of gene following small molecule perturbation
Measurement: protein expression by mass spectrometry

High expression (100):
RBX1, PIEZO2, MSL3B, ZMYM6, METTL22, GREB1, ARHGEF39, SLC1A3, GRAMD1A, CDK2AP1, CMPK2, PLEC, RNF170, CDCA4, OTX1, EMB, CHPF, SPATA7, LGALSL, GAREM1, MSMO1, C6orf62, CHRD, MAST3, SLC38A7,
HPCAL4, ZNF431, ZNF264, COA5, ANKEF1, ACIN1, LZTS1, TOX2, YAP1, PCSK9, ERMARD, MSH5, ATP23, PIMREG, FAM124A, CYP27B1, BORA, KRIT1, FADS1, EIF5A2, CRCP, MPHOSPH9, SPICE1, SEPTIN4, TYK2,
FRMPD1, ART5, SORT1, JUN, EHF, TUBD1, UBOX5, RAB11A, HNRNPU, RMDN2, TDRD9, ID1, ONECUT3, SNRPG, PPCDC, CFAP97, COX5A, AMN1, SYN2, SMO, B3GNT2, SP100, CLASP2, PML, AOC1,
ZNF367, HYCC2, HNRNPA1, PSMD4, MAPKAPK5, TRO, ATAD3B, LYRM2, RPL35A, ZNF12, PHYH, MIGA2, SPATA2L, SRXN1, DNAH6, C14orf93, IDI1, FLII, C2CD4C, RASGRP2, SSNA1, JDP2, GNG5, RPS26P11, AMMECR1

Low expression (100):
- ZNF555 (zinc finger protein 555)
- KMT2B (lysine methyltransferase 2B)
- ARHGAP44 (Rho GTPase activating protein 44)
- NPHP3 (nephrocystin 3)
- SPTA1 (spectrin alpha, erythrocytic 1)
- NR1D2 (nuclear receptor subfamily 1 group D member 2)
- PCTP (phosphatidylcholine transfer protein)
- MYL11 (myosin light chain 11)
- ZNF175 (zinc finger protein 175)
- PSMC1 (proteasome 26S subunit, ATPase 1)
- RYK (receptor like tyrosine kinase)
- ZNF808 (zinc finger protein 808)
- ACOX3 (acyl-CoA oxidase 3, pristanoyl)
- RNF130 (ring finger protein 130)
- ZNF195 (zinc finger protein 195)
- MAST2 (microtubule associated serine/threonine kinase 2)
- TMEM102 (transmembrane protein 102)
- ACVR2A (activin A receptor type 2A)
- DAAM1 (dishevelled associated activator of morphogenesis 1)
- TFAP2A (transcription factor AP-2 alpha)
- COQ4 (coenzyme Q4)
- FAM110C (family with sequence similarity 110 member C)
- BCL10 (BCL10 immune signaling adaptor)
- GLI2 (GLI family zinc finger 2)
- AXIN2 (axin 2)
- RWDD2B (RWD domain containing 2B)
- PCSK5 (proprotein convertase subtilisin/kexin type 5)
- SIDT2 (SID1 transmembrane family member 2)
- WTAP (WT1 associated protein)
- PRKRIP1 (PRKR interacting protein 1)
- DENND5A (DENN domain containing 5A)
- TMEM9 (transmembrane protein 9)
- NEB (nebulin)
- THAP9 (THAP domain containing 9)
- C1orf52 (chromosome 1 open reading frame 52)
- CDK10 (cyclin dependent kinase 10)
- TMEM184C (transmembrane protein 184C)
- CCDC158 (coiled-coil domain containing 158)
- COL17A1 (collagen type XVII alpha 1 chain)
- CYP4F22 (cytochrome P450 family 4 subfamily F member 22)
- RUSC2 (RUN and SH3 domain containing 2)
- PPP1R11 (protein phosphatase 1 regulatory inhibitor subunit 11)
- DERPC (DERPC proline and glycine rich nuclear protein)
- ZYX (zyxin)
- HEXIM2 (HEXIM P-TEFb complex subunit 2)
- RCN1 (reticulocalbin 1)
- MAP3K11 (mitogen-activated protein kinase kinase kinase 11)
- COL6A3 (collagen type VI alpha 3 chain)
- BBS10 (Bardet-Biedl syndrome 10)
- ZNRF1 (zinc and ring finger 1)
- MT2A (metallothionein 2A)
- GPD1 (glycerol-3-phosphate dehydrogenase 1)
- NCOA1 (nuclear receptor coactivator 1)
- ZSCAN20 (zinc finger and SCAN domain containing 20)
- SLC67A1 (solute carrier family 67 member 1)
- ZNF503 (zinc finger protein 503)
- CEP68 (centrosomal protein 68)
- KMT5B (lysine methyltransferase 5B)
- RPP25 (ribonuclease P/MRP subunit p25)
- TMEM160 (transmembrane protein 160)
- ZMAT3 (zinc finger matrin-type 3)
- SLC26A11 (solute carrier family 26 member 11)
- DMTF1 (cyclin D binding myb like transcription factor 1)
- CCNQ (cyclin Q)
- RARG (retinoic acid receptor gamma)
- COQ5 (coenzyme Q5, methyltransferase)
- TRMT2B (tRNA methyltransferase 2B)
- ZBED6 (zinc finger BED-type containing 6)
- IGFBP3 (insulin like growth factor binding protein 3)
- NGFR (nerve growth factor receptor)
- ITGB1 (integrin subunit beta 1)
- TRIP11 (thyroid hormone receptor interactor 11)
- NR4A1 (nuclear receptor subfamily 4 group A member 1)
- EGR1 (early growth response 1)
- ZNF114 (zinc finger protein 114)
- NIPA2 (NIPA magnesium transporter 2)
- KDELR2 (KDEL endoplasmic reticulum protein retention receptor 2)
- TMEM129 (transmembrane protein 129, E3 ubiquitin ligase)
- TP73 (tumor protein p73)
- SPCS1 (signal peptidase complex subunit 1)
- CASZ1 (castor zinc finger 1)
- TMEM175 (transmembrane protein 175)
- SESN1 (sestrin 1)
- SLC37A1 (solute carrier family 37 member 1)
- SOX13 (SRY-box transcription factor 13)
- PON3 (paraoxonase 3)
- CEP112 (centrosomal protein 112)
- BAHD1 (bromo adjacent homology domain containing 1)
- CYP2U1 (cytochrome P450 family 2 subfamily U member 1)
- C6orf47 (chromosome 6 open reading frame 47)
- PNPO (pyridoxamine 5'-phosphate oxidase)
- NRBF2 (nuclear receptor binding factor 2)
- LAMA1 (laminin subunit alpha 1)
- AMOT (angiomotin)
- GAB1 (GRB2 associated binding protein 1)
- PPP1R16A (protein phosphatase 1 regulatory subunit 16A)
- RABEP2 (rabaptin, RAB GTPase binding effector protein 2)
- TRAK2 (trafficking kinesin protein 2)
- SAXO6 (stabilizer of axonemal microtubules 6)
- ATP6V1F (ATPase H+ transporting V1 subunit F)
